Gene set: CPC015 A549 24H-vincristine sulfate-10.0
Species: Homo sapiens
Database: Enrichr library LINCS L1000 Chem Pert
Set type: genes differentially expressed after treatment with a drug or compound
Resource: https://clue.io/

Up-regulated or higher (65):
- AAGAB (alpha and gamma adaptin binding protein)
- ABI2 (abl interactor 2)
- ACSBG1 (acyl-CoA synthetase bubblegum family member 1)
- ALG12 (ALG12 alpha-1,6-mannosyltransferase)
- APBB1 (amyloid beta precursor protein binding family B member 1)
- ASCL3 (achaete-scute family bHLH transcription factor 3)
- ASMT (acetylserotonin O-methyltransferase)
- ATP2A3 (ATPase sarcoplasmic/endoplasmic reticulum Ca2+ transporting 3)
- CACNG5 (calcium voltage-gated channel auxiliary subunit gamma 5)
- CASP1 (caspase 1)
- CCL18 (C-C motif chemokine ligand 18)
- CCNO (cyclin O)
- CCR1 (C-C motif chemokine receptor 1)
- CNMD (chondromodulin)
- CYP51A1 (cytochrome P450 family 51 subfamily A member 1)
- DCAF6 (DDB1 and CUL4 associated factor 6)
- DOCK1 (dedicator of cytokinesis 1)
- DRAP1 (DR1 associated protein 1)
- DTNB (dystrobrevin beta)
- DTWD1 (DTW motif tRNA-uridine aminocarboxypropyltransferase 1)
- EDRF1 (erythroid differentiation regulatory factor 1)
- EIF2B3 (eukaryotic translation initiation factor 2B subunit gamma)
- EMC7 (ER membrane protein complex subunit 7)
- FPGS (folylpolyglutamate synthase)
- GYPB (glycophorin B (MNS blood group))
- HTR5A (5-hydroxytryptamine receptor 5A)
- IMPG1 (interphotoreceptor matrix proteoglycan 1)
- IQCH (IQ motif containing H)
- KATNA1 (katanin catalytic subunit A1)
- KCNJ13 (potassium inwardly rectifying channel subfamily J member 13)
- KCNJ14 (potassium inwardly rectifying channel subfamily J member 14)
- KIF22 (kinesin family member 22)
- KLF3-AS1 (KLF3 antisense RNA 1)
- KNG1 (kininogen 1)
- LBP (lipopolysaccharide binding protein)
- NR1H2 (nuclear receptor subfamily 1 group H member 2)
- NTRK2 (neurotrophic receptor tyrosine kinase 2)
- NUP93 (nucleoporin 93)
- OR2W1 (olfactory receptor family 2 subfamily W member 1)
- OXCT1 (3-oxoacid CoA-transferase 1)
- PIGB (phosphatidylinositol glycan anchor biosynthesis class B)
- PLGRKT (plasminogen receptor with a C-terminal lysine)
- PPP1R12B (protein phosphatase 1 regulatory subunit 12B)
- PVALB (parvalbumin)
- PVR (PVR cell adhesion molecule)
- RABEPK (Rab9 effector protein with kelch motifs)
- RBM42 (RNA binding motif protein 42)
- RPN1 (ribophorin I)
- SEC63 (SEC63 protein translocation regulator)
- SH3BP5 (SH3 domain binding protein 5)
- SLC14A2 (solute carrier family 14 member 2)
- SYK (spleen associated tyrosine kinase)
- TNFRSF25 (TNF receptor superfamily member 25)
- UMPS (uridine monophosphate synthetase)
- UTP25 (UTP25 small subunit processome component)
- ZFAND5 (zinc finger AN1-type containing 5)
- ZNF148 (zinc finger protein 148)
- ZNF787 (zinc finger protein 787)
- ZNF79 (zinc finger protein 79)
- ZNHIT3 (zinc finger HIT-type containing 3)
- ZNHIT6 (zinc finger HIT-type containing 6)
- ZSCAN12 (zinc finger and SCAN domain containing 12)
- ZSCAN16 (zinc finger and SCAN domain containing 16)
- ZYX (zyxin)
- ZZEF1 (zinc finger ZZ-type and EF-hand domain containing 1)

Down-regulated or lower (122):
EPOR MYL9 ERAL1 CALM1 EIF4EBP1 MAGI1 NR0B1 EIF3A AOX1 JMJD7 ADAMTS7 ANKRD12 AKAP13 FLJ42627 CALU ASCL1 ADAM2 ESR1 ATP5MJ PROS1 FRS2 CD4 C14orf93 SLC27A3 MAGOHB
CCKBR ARHGAP33 PLS1 NPEPL1 FOLH1 DKK3 ERGIC3 CASKIN2 CEP85 ATP2C1 TM9SF3 IQGAP1 ANPEP NR0B2 LSR GPR85 PRCP MELK APOL3 EP300 CLOCK FMO2 ZNF132 CNOT3 CCL18
REEP4 ADH5 ATP2A3 GNG5 GAR1 CACNB2 COCH GRIK1 MBNL2 IL22RA1 KAT8 CRB1 CACNA1I ADRA1A CES3 ANXA11 CLEC7A RPA1 TSPAN3 CLEC1B MVB12B CCDC59 CD81 ATN1 CNOT4
CCDC144A ACTL6B PHC1 DICER1 CTAG2 RREB1 NPR2 SPEN ANK2 SOX11 EPS8L2 CAPRIN1 GAPDH IL16 PGM1 DMPK PSORS1C2 TMCO1 FAM184A PAGR1 ELP4 FBXO24 USP14 SMC4 CSGALNACT2
CMKLR1 FMR1 FKBP14 NPHP4 AURKA IGFBP1 CACNA1D RPL18 GRM1 APOL5 ALDOA EDA TMEM97 RAB11B HBB C11orf71 CLDN11 BNC2 CLN3 CALY ELOVL6 ASPH
